# BRD-K19220233_JNK-9L_PC3_24_h_3.33_um

Organism: Homo sapiens
Source: Harmonizome dataset LINCS L1000 CMAP Signatures of Differentially Expressed Genes for Small Molecules
Set type: small molecule perturbation
Association: gene-small molecule associations by differential expression of gene following small molecule perturbation
Measurement: gene expression by L1000 assay

Increased expression (190):
1060P11.3, ABAT, ACKR3, ADA2, ADH1B, AGT, AHCY, AIF1, ALB, ALDH5A1, AMBP, ANK3, ANKRD10, ANKRD12, ANXA9, AP3D1, APOC2, AQP1, ASAH1, ATF3, ATP6V1D, BEX1, BHLHE40, BHMT2, BIRC3,
BSG, C1orf54, C3, CALB1, CAV1, CCL20, CCL5, CCL8, CCN1, CCN2, CCNB1IP1, CCR2, CD24, CD38, CD3D, CD93, CD96, CDH1, CFB, CFI, CHERP, CLIC5, CLU, CPE, CPVL,
CXCL10, CXCL11, CXCL13, CXCL9, DEFA4, DIO1, DMAC2L, DNAJC6, DUSP14, DYRK3, EGR1, EGR3, ENPP1, ESR1, FBXO2, FGFR3, FOLR1, FOXO1, FRS2, FUCA1, GAS2, GAS6, GLUL, GNG7, GOLGA8H,
GPR171, GPX3, GSTM3, GUCY1B1, GZMA, GZMK, H1-2, HLA-DQA1, HLA-DQB1, HLF, HMOX1, HSPA6, IDO1, IFI27, IFITM1, IGFBP3, IGFBP5, IGFBP7, IGHM, IGKV1-5, IGKV4-1, IGL, IGLJ3, IGLV2-23, ITIH2,
ITM2A, KDELR2, KLK10, KRT23, KYNU, LAGE3, LAMP1, LRRC17, MAFB, MAGEA12, MAGEA3, MAGEA6, MAP3K8, MCTP1, MDH2, MEF2C, MICB, MINDY1, MME, MT1E, MXRA7, MYL9, NCF1C, NME5, NR4A2,
OLFM1, OPTN, ORAI2, ORM1, PCBP2, PDGFD, PECAM1, PEG3, PER2, PFN2, PLD3, PLVAP, PNMA1, PRDX4, PSENEN, PTGS2, RAB11FIP1, RAB31, RASGRP1, RBP1, RBP4, REEP5, RIOK3, RNMT, RPS5,
RRAD, RRAGD, RUNX3, SCG5, SCGB2A1, SCNN1A, SELENOP, SERPINA1, SERPINA3, SERPINA5, SERPINA6, SERPINE1, SERPINF1, SFRP4, SH2D1A, SHANK2, SLC39A6, SLPI, SNHG32, SNX10, SPARCL1, SPCS1, SSR3, SSR4, ST6GALNAC2,
STC2, TFPI2, THY1, TIMP3, TMT1A, TRBC1, TSPAN13, TSPAN7, TWIST1, UCP2, UQCRH, VEGFA, VWF, WT1, ZBED2

Decreased expression (110):
- KCNN4 (potassium calcium-activated channel subfamily N member 4)
- PRKCD (protein kinase C delta)
- AXIN1 (axin 1)
- HOPX (HOP homeobox)
- ETV1 (ETS variant transcription factor 1)
- CTBP2 (C-terminal binding protein 2)
- CCNA2 (cyclin A2)
- KIF20A (kinesin family member 20A)
- LIMCH1 (LIM and calponin homology domains 1)
- ATP1B1 (ATPase Na+/K+ transporting subunit beta 1)
- ELF5 (E74 like ETS transcription factor 5)
- EED (embryonic ectoderm development)
- POSTN (periostin)
- BASP1 (brain abundant membrane attached signal protein 1)
- CBR3 (carbonyl reductase 3)
- SRGN (serglycin)
- ECD (ecdysoneless cell cycle regulator)
- CHMP7 (charged multivesicular body protein 7)
- ATP2B4 (ATPase plasma membrane Ca2+ transporting 4)
- GSTA4 (glutathione S-transferase alpha 4)
- FADS1 (fatty acid desaturase 1)
- GPD1L (glycerol-3-phosphate dehydrogenase 1 like)
- HMGB1 (high mobility group box 1)
- TMEM97 (transmembrane protein 97)
- RIN2 (Ras and Rab interactor 2)
- HSPA8 (heat shock protein family A (Hsp70) member 8)
- CYP1B1 (cytochrome P450 family 1 subfamily B member 1)
- TMX4 (thioredoxin related transmembrane protein 4)
- PLIN2 (perilipin 2)
- TP63 (tumor protein p63)
- ATF5 (activating transcription factor 5)
- NMI (N-myc and STAT interactor)
- CDC25B (cell division cycle 25B)
- SLC26A2 (solute carrier family 26 member 2)
- TAF5 (TATA-box binding protein associated factor 5)
- KRT15 (keratin 15)
- SLC35A1 (solute carrier family 35 member A1)
- PCNA (proliferating cell nuclear antigen)
- SLC1A1 (solute carrier family 1 member 1)
- SOX4 (SRY-box transcription factor 4)
- LBR (lamin B receptor)
- GINS1 (GINS complex subunit 1)
- TBL1X (transducin beta like 1 X-linked)
- HPGD (15-hydroxyprostaglandin dehydrogenase)
- ZDHHC6 (zDHHC palmitoyltransferase 6)
- TNC (tenascin C)
- MYBPC1 (myosin binding protein C1)
- EAPP (E2F associated phosphoprotein)
- NFIB (nuclear factor I B)
- YBX3 (Y-box binding protein 3)
- TUBA1A (tubulin alpha 1a)
- MSH2 (mutS homolog 2)
- NNMT (nicotinamide N-methyltransferase)
- HOXC6 (homeobox C6)
- SRSF7 (serine and arginine rich splicing factor 7)
- LOXL1 (lysyl oxidase like 1)
- INPP1 (inositol polyphosphate-1-phosphatase)
- CEACAM5 (CEA cell adhesion molecule 5)
- ZBED5 (zinc finger BED-type containing 5)
- MLLT11 (MLLT11 transcription factor 7 cofactor)
- LTF (lactotransferrin)
- TMPO (thymopoietin)
- TLE1 (TLE family member 1, transcriptional corepressor)
- SPINK5 (serine peptidase inhibitor Kazal type 5)
- TUBB4B (tubulin beta 4B class IVb)
- PLPP3 (phospholipid phosphatase 3)
- PDS5A (PDS5 cohesin associated factor A)
- HNRNPH3 (heterogeneous nuclear ribonucleoprotein H3)
- FANCL (FA complementation group L)
- AQP3 (aquaporin 3 (Gill blood group))
- FEN1 (flap structure-specific endonuclease 1)
- PWP1 (PWP1 homolog, endonuclein)
- P3H2 (prolyl 3-hydroxylase 2)
- S100A10 (S100 calcium binding protein A10)
- POLE2 (DNA polymerase epsilon 2, accessory subunit)
- PAPSS2 (3'-phosphoadenosine 5'-phosphosulfate synthase 2)
- TTK (TTK protein kinase)
- SESN1 (sestrin 1)
- GLRX (glutaredoxin)
- RAB4A (RAB4A, member RAS oncogene family)
- DKK1 (dickkopf Wnt signaling pathway inhibitor 1)
- CREB1 (cAMP responsive element binding protein 1)
- CHST2 (carbohydrate sulfotransferase 2)
- EFS (embryonal Fyn-associated substrate)
- SLC5A6 (solute carrier family 5 member 6)
- BLMH (bleomycin hydrolase)
- KIFBP (kinesin family binding protein)
- SLC5A3 (solute carrier family 5 member 3)
- SFN (stratifin)
- MSMB (microseminoprotein beta)
- DES (desmin)
- EIF1 (eukaryotic translation initiation factor 1)
- SLC12A2 (solute carrier family 12 member 2)
- COL13A1 (collagen type XIII alpha 1 chain)
- TMEM100 (transmembrane protein 100)
- CCNB2 (cyclin B2)
- EXT1 (exostosin glycosyltransferase 1)
- SYNCRIP (synaptotagmin binding cytoplasmic RNA interacting protein)
- RGS2 (regulator of G protein signaling 2)
- SPTSSA (serine palmitoyltransferase small subunit A)
- ZNF638 (zinc finger protein 638)
- SLN (sarcolipin)
- CPA3 (carboxypeptidase A3)
- NUP85 (nucleoporin 85)
- ASXL2 (ASXL transcriptional regulator 2)
- ACSL5 (acyl-CoA synthetase long chain family member 5)
- NIBAN1 (niban apoptosis regulator 1)
- KLHDC2 (kelch domain containing 2)
- AMIGO2 (adhesion molecule with Ig like domain 2)
- CASP7 (caspase 7)
